Organism: Homo sapiens
Source: Enrichr library LINCS L1000 CRISPR KO Consensus Sigs
Set type: genes differentially expressed after knockdown, knockout, mutation or overexpression of the named gene
Resource: https://maayanlab.cloud/sigcom-lincs/#/Download

Up-regulated or higher (243):
A2M ABHD2 AGAP1 AGRN AHNAK2 AHR AKAP9 ALDH1A3 AMOTL2 ANKRD11 ANXA1 ANXA11 AQP3 AREG ARHGEF2 ARMCX1 ASAP2 ASPN ASS1 ATF3 AUTS2 BEX4 BMP7 BPHL BRD2
BTG3 C3 C5AR1 CAP2 CAST CCL20 CCNL1 CD44 CD52 CD55 CD9 CDH1 CDKN1A CDV3 CEBPB CEMIP CFB CHI3L1 CLDN3 CLIC5 COL10A1 COL16A1 CRABP1 CRABP2 CTSD
CTSK CX3CR1 CXADR CXCL2 CXCL8 CYP4B1 DACH1 DNAJB2 DNAJC2 DPEP1 DSP ECM1 EFNB2 EGFL6 EIF3A EMP1 EMP2 EMX2 ENC1 EYA2 F3 FABP4 FAM171A1 FBN2 FGF1
FHOD3 FILIP1L FN1 FRMD4B FTH1 GADD45A GADD45B GDF15 GNAS GPRC5A GREM1 GTF2IRD1 HBEGF HERC6 HLA-DQA1 HMOX1 HSPA1A HSPH1 HTRA1 IER5 IFI27 IFI44 IFI44L IFI6 IFIH1
IFIT1 IFIT3 IFITM3 IFRD1 IFRD2 IL1RN INHBA IPO13 IRF9 IRS2 ISG15 ISG20 JUP KANK1 KIF1A KLK10 KLK6 KRT14 KRT15 KRT23 KRT5 LCN2 LGALS3BP LGR5 LIMCH1
LMNA LOX LOXL2 LYN LYPD1 MAFF MBP MDK MEIS2 MFAP2 MMP1 MPPED2 MSLN MUC16 MVP MX1 MYO6 NAV2 NDRG4 NEBL NEDD9 NOX4 NPIPA1 NR4A2 NRIP3
NT5E NUAK1 NVL OAS1 OAS2 OAS3 PAM PARP12 PCP4 PEG10 PELI1 PFDN2 PHACTR1 PHLDA1 PIEZO2 PLAAT3 PLAAT4 PLAT PLAUR PLK2 PLS3 PLXNA1 PMAIP1 POSTN PPFIBP1
PPP1R15A PRKCA PRUNE2 PTK2B PTN PTPRE PTX3 RAP2A RGCC RGS1 RGS10 RGS4 RHBDF1 RIPK4 RPS27L RSAD2 RUNX1 S100A10 S100A2 S100A8 SAT1 SCD SCD5 SCGB2A1 SCGB2A2
SCUBE2 SEMA3C SEMA5A SFRP4 SHB SLPI SMC1A SOX11 SP100 SPOCK1 STAT1 STC2 TACC2 TACSTD2 TERT TFPI2 TGFA TGFBI THBS1 THBS2 THBS4 TIMP3 TIPARP TMBIM1 TMEM255A
TNFAIP3 TNFRSF10B TPPP3 TRIM29 UBE2L6 USP3 USP7 VAV3 VEGFA VGLL4 XAF1 ZFP36 ZFP36L1 ZIC1 ZNF331 ZNF395 ZNF423 ZNF91

Down-regulated or lower (247):
ABCB6, ACE2, ACKR1, ACTB, ADAM28, ADAMDEC1, ADCY3, AGR2, AKAP7, AKR1B10, AKR1C3, AKR7A2, AKR7A3, ALDH18A1, ALDH1A1, AMD1, ANKMY2, ANO10, ANXA10, AQP1, ATG5, ATP2A3, B4GAT1, BAD, BANK1,
BDH1, BIRC3, BNIP3, C7, CA2, CA9, CADM1, CARMIL1, CASP10, CBR4, CCL19, CCL8, CCNA2, CCNG2, CCR7, CD40, CENPX, CFD, CFH, CHEK2, CHGB, CHN1, CHPT1, CHSY1, CITED2,
CKB, CLIC2, CLU, CNOT4, CNR1, COG5, COL4A2, COL4A6, COMMD10, COQ8A, CPB1, CPE, CPOX, CPS1, CPVL, CRIP1, CRIP2, CRLF3, CSGALNACT1, CSTA, CTSC, CXCL11, CXCL12, CXCL13, CXCL5,
CXCL6, CXCL9, CYP26B1, CYP3A5, DAPK1, DCK, DCPH1, DCXR, DHRS11, DLGAP5, DNAJA3, DNAJC12, DNMT3B, EAF2, EGLN3, EIF1AY, ENPP2, F2RL1, FBXL5, FBXO11, FBXO5, FGFR3, FKBP1B, FTO, FUCA1,
GALNT12, GAPDH, GATM, GPR18, GSTA1, GSTA4, GSTM3, GSTT1, HADH, HBD, HEPH, HHEX, HILPDA, HLA-DPB1, HLF, HLTF, HMGN3, HMGN5, HNMT, HOXC6, HS2ST1, HS3ST1, ID1, IDE, IDO1,
IL15, IL18, IMPA2, ING2, ITK, ITM2A, ITPR1, JADE1, JCHAIN, KDM5D, KIF18A, KYAT3, KYNU, LANCL1, LAPTM4B, LGALS2, LGR4, LMO4, LPCAT1, LUC7L3, LY75, LYZ, MAD2L1, MAGEA3, MAGEA6,
MAP7, MDFIC, MPHOSPH9, MRPL12, MSX1, NAAA, NES, NHERF1, NLRP2, NOVA1, NPL, NPY1R, NSF, NTS, NUP37, NUP43, NUSAP1, OGFOD3, OIP5, OLFM1, P2RY14, PAX6, PBX1, PDGFD, PDZK1,
PEX3, PGM1, PIM2, PIP5K1B, PLA2G2A, PLAGL1, PLTP, POLG2, PPA2, PRDX2, PRDX4, PRKCB, PROM1, PRPS2, RAB40B, RASIP1, RBBP4, RBM3, RBM47, RHOA, RHOF, RHOH, RIDA, RNF146, RPA3,
RPS26, RPS4Y1, RPS5, SEL1L3, SELENOP, SERPINE2, SFRP1, SIAH2, SIRT3, SKAP2, SLC15A2, SLC16A1, SLC17A3, SLC22A5, SLC27A2, SLC37A4, SLC3A1, SLC6A8, SNX10, SNX11, SOCS1, SORD, SPAG4, SPC25, SPINK2,
SPINT2, SSBP2, STAR, SUB1, SULT1C2, SUV39H1, TFF1, TFPI, TIMM17B, TM4SF4, TMEM106B, TMEM135, TMT1A, TMX1, TPK1, TSPAN13, TYMS, UGP2, VCAM1, VNN1, XK, ZBTB18

Gene list: PDPK1
